GSE227891_5_v_0_ethanol_mouse
Mus musculus (genes given as human orthologs), Harmonizome dataset RummaGEO Drug Perturbation Signatures

astrocyte control trap cortex cell line primary culture b6 fvb tg(aldh1l1 egfp/rpl10a)jd130htz/j fraction (translating rna) vs astrocyte ethanol trap cortex cell line primary culture b6 fvb tg(aldh1l1 egfp/rpl10a)jd130htz/j fraction (translating rna) (RummaGEO, )

Study: GSE227891
Link: https://rummageo.com/term-search?q=GSE227891
Set type: drug perturbation
Association: gene-drug perturbation associations by differential expression of gene following drug perturbation
Measurement: gene expression by RNA-seq

Increased expression (1411):
CDON, TTC23, TGFB1, KCNA2, JMJD1C, ADGRB1, ZNF395, NRXN2, LGMN, SYMPK, EDIL3, ATP8A1, PTPRF, ULK2, AMZ2, RTN2, ZNF777, FBXO32, GFRA1, WBP1L, TRIM7, MAZ, ATP1A3, MDFI, RSF1,
RAB11FIP4, HYAL1, MEGF9, SLC7A11, REPS2, SCML4, ACAP3, SDS, FAM193B, CEP97, USP48, RHBDL3, NFASC, GAPVD1, SYT9, DPYD, NDP, HDAC11, PHKG2, CTSL, SFT2D2, SIAE, SLC12A6, FRMPD3, AP5S1,
DGCR2, RNF122, PCDHGA4, KIF5C, KLF11, CLSTN2, GAL3ST3, ZDHHC24, ADARB1, SQOR, G6PD, TTC17, CD99L2, KLF15, ARSK, FAM20A, B3GALNT2, MCAT, ATXN1L, MAP3K10, GPAA1, FOXA1, SLC1A4, SMAD4, EPHB1,
PMEL, SLC26A11, PBXIP1, PTCD1, SLC6A9, AAAS, CCSER2, POFUT3, BICDL1, AGTRAP, SELENON, CHST12, DAPK1, WIZ, ERMP1, DLG5, BMP1, IP6K1, CDC25B, SMO, RPTOR, FKBP9, IRS2, ASPNAT, CRTC3,
UBE2G1, R3HCC1L, ITGB1, DLG1, ABCC3, TMEM181, ANTXR1, KIAA0586, ZFYVE1, BCL6, MAPK10, PSAP, KCNB1, EDC3, EPDR1, RASGEF1B, CSNK1D, SLC17A5, RPAP2, MMP14, CLCN6, PNRC2, NFIC, PARP16, NLGN2,
LRRC20, EPHB6, KANSL1, CPLANE1, CREG1, SLC25A51, CLIP4, PPP2R2C, FAM220A, ZFYVE9, GLS, ROBO2, TMEM132A, ATP1A1, PGM2L1, PHKG1, CHIC2, C14orf132, MIP, ARHGEF4, SLX1A, FHIP2B, ARHGAP4, FOXO1, PHAF1,
SLC25A18, SPEF1, HGSNAT, FBXL16, CAMK1D, AVL9, TXNIP, GCLC, SLC25A23, MAU2, CATSPERG, MAPK4, RAB11FIP3, ZMIZ2, ANKHD1, KDM2A, INA, ARHGAP20, GPATCH8, ADCY9, FYN, BLTP2, TSPAN33, DBNDD1, SEMA6D,
RNF216, TPBGL, LMAN2L, ABHD6, SACK1H, LDLRAP1, TSHR, TBKBP1, ARID5A, ZNF608, SLC25A12, SLC35B2, JAK2, PHYHIPL, PGAP1, PODXL2, SMYD3, SOX4, LPL, ACCS, SCN3B, PDK4, YPEL3, SERPINI1, KIF21A,
ADD2, B4GALNT1, RASGEF1A, ACVR1B, RAD51D, ZFR2, METTL27, SLC2A1, ILRUN, DACT2, FAT3, DCAF4, SBK1, HEXB, POMK, TGFBR3, CELSR1, ACSL6, KIF1B, RIDA, LIX1, JAK3, NPTX1, FKBP14, ABCC4,
MDM2, TTC7A, SLC43A2, SLC39A14, IFNAR2, RAP1GAP, ATP8A2, ZNF444, TMCC2, ZNF646, PPT1, EPS15, PTPRU, ENTPD5, ATP2C1, HEXIM1, PIK3CA, MARK4, PRPSAP2, ZNF260, SGCB, FTL, MATN4, SLC49A4, IMPDH1,
ATP1B1, ALDH5A1, NBL1, TRIB3, ZBTB14, LRRC61, ECPAS, CAMK2B, CROT, MBTPS1, RASL10B, CAMK2N1, KLHL7, RFESD, SULF2, MATN2, FAM234A, GLI3, UBE3B, FBXL19, SARM1, HINFP, MLXIP, SLC66A3, KIF1A,
P2RX4, SORD, HDLBP, IPO8, LRP3, DNAJB13, SAMD12, USP22, GLIS2, CDH2, PACC1, NICN1, MR1, ESD, ZSCAN25, NDRG2, DEPDC5, ADGRL1, SLC9A7, ZNF652, CACNA2D2, NDOR1, ZNF609, BRD10, IRF2BP2,
RNF167, CCNG1, PTPRN, TNFRSF1B, SLC7A4, TXNDC16, PNRC1, MAP3K12, KCNH3, RTN3, DGKK, CLK3, SYNM, TMEM8B, EDNRB, RABGGTB, SLC16A2, GDPD2, PYGO1, H1-0, HS6ST1, PROM1, RXRA, RCSD1, ZC3H7B,
PIK3R4, CENPB, MPZL1, FZD10, DISP3, PDZD7, DSTYK, RGS12, MFSD11, SLC8A1, NTM, CAMSAP1, ZNF532, SPOPL, PROS1, NLGN1, GPR180, TM9SF4, MAN2B2, CD1D, SLC9D1, RALGAPB, BCL9, TTBK2, CHCHD5,
SLC12A7, GOLM1, PITPNM2, SEMA4G, CPEB1, CYP39A1, CEMIP2, RNF185, LRRC4B, CHST11, DNAJC1, ARSG, COQ8A, FAM114A1, UBA2, LARGE1, LETMD1, ZNF746, PTPRS, SLC49A3, GALNT2, ADAMTSL4, ENPP4, SMIM45, MFSD8,
GPR108, FAM20C, RHOG, XPO7, ASTN1, D2HGDH, FGD1, TMCO4, C5orf34, TAB2, COX6B2, SEZ6, JPH4, CRY2, CRISPLD2, NRP1, MAML2, TAPT1, TKFC, GLG1, SETBP1, RALGPS1, HSPA2, GAB1, NR2C2,
TSC22D1, HCN2, HBP1, SCN1B, MAML3, XPO6, IGF2R, COL23A1, CSPG5, PANX1, MMP11, PLXDC2, TLE2, BRSK2, PPM1D, MAPK8IP2, KIDINS220, STAT3, BICC1, BTG1, ADAM23, RNF13, OSMR, FAM234B, WLS,
INHA, RAI2, LRIG1, CDK19, QSOX1, IL6R, MARCHF2, GRAMD2B, NKAIN2, FGFR1, HEATR6, PLEKHM1, KIAA0319L, MKNK2, MACO1, LMBRD1, HSD17B11, TBC1D31, SLC7A2, PLEKHG1, PIGB, EPB41, FTH1, SEC61A2, ZBED3,
SMARCC2, CSGALNACT1, CHST14, SCAP, MANBA, FAM193A, CTDSPL, RAB36, CCNG2, CTSC, INPPL1, CSAD, NPC1, ABCA2, LRRC28, CLIP3, PDGFRL, CYBB, MXI1, MFAP3L, FPGT, SLC37A3, MYPOP, CNNM2, ID3,
MYORG, C8G, MAN1A1, ACSF2, EVI5, PANX2, PTBP2, GGA3, CLPB, ADORA1, SHROOM1, HACD3, ORMDL3, APLP1, C3orf70, PDZRN3, APP, KCNA6, OSTM1, PDIA3, SLC68A1, LAMP2, DDIT3, RNF208, ADCY2,
C11orf96, UBR2, MAP2K5, ADCY5, SPOCK2, KREMEN1, RGS9, PRRX1, UBL3, SLC38A10, MARF1, FAM181B, SUN2, FZD1, SLC25A30, TM7SF3, DHX40, RFXAP, SLC6A17, NDST1, KIAA2013, TMUB2, FAM3A, CRACDL, CEBPA,
FBRSL1, CCN2, SYN2, LRRC45, PTPRT, ATOH8, AGRN, UBE2H, SLC44A1, TNFRSF25, RAB3D, C2CD5, MCTP1, CD109, PGRMC1, PIDD1, ATF7, SLC9A6, IRX3, EVC, ATG2B, ANKRD13B, CLMN, VCAM1, STARD10,
MUC1, KIF5A, CDH22, FUCA2, OLFML2A, RBMS2, SLC8B1, MAFB, ENPP5, GPR107, DNM1, GRIK5, RETREG2, CCDC88C, SLC38A2, WNT4, DTX1, GAK, ASPH, SLC18A3, ATP13A1, KBTBD2, ASTN2, DPAGT1, CACNA2D3,
TRIL, ATRAID, PPP3CA, ACTR5, TCN2, SEL1L3, NUDT16, ST3GAL2, TRAPPC10, SEMA5A, CADM1, MGAT3, ADAMTSL3, CDH13, POU3F2, AUTS2, MIA3, TNRC6A, BHLHE40, PCDHGB4, USP35, TRMT2B, PCYOX1, DNAJB9, ZNF287,
ZSCAN29, STOM, MTMR3, CANX, TMEM59, C1QL1, WIPF2, LZTS3, TAF3, PAN2, RDH14, DOP1B, PSEN2, RNF217, ZHX3, PON2, VSIG10, SRGAP3, HECTD4, UBN1, SLC46A1, NRDC, LIPA, MTDH, SKAP2,
CNNM3, FBLN2, SORT1, WNT5A, ANKRD33B, HECA, GCNT4, PACSIN1, LENG8, SEPTIN3, CMTM8, PELI3, HHIPL1, FBXL4, TMEM151B, SLC16A1, IDE, CD320, KCND1, P4HA2, CMIP, TOB2, SPARCL1, KLHL8, GRM7,
SULT4A1, OSGIN2, BNIP3, TLE4, ANKH, TSHZ1, SYNRG, MAST2, NAGA, ADD3, BICRAL, FAM53C, KAZALD1, GLB1, SESN3, FAM171B, NCOA3, INTS9, RHOQ, RSPRY1, C17orf58, ST6GAL1, MGST1, FOXO4, TMEM221,
TMTC1, GFRA4, CYTH1, ULK1, NPTXR, SNED1, FNDC1, INPP5B, GRAMD1B, BLMH, NR2F1, ADAM17, LRP11, SLC38A1, CAPN1, DEXI, SLC16A9, DTX4, BRD3, HTATIP2, KLF13, SYP, VGLL4, GADD45A, DBP,
DENND1A, YPEL2, SLC19A2, RAMP1, AMBRA1, SEMA6B, ZNF385B, DZIP1, LONRF2, TMEM117, TTI1, NEK9, GTPBP2, NWD1, NEGR1, SYN1, AFTPH, CELSR2, SIK3, RALBP1, LRIG2, MBTD1, C1GALT1C1, RNF130, HID1,
VMAC, ATG9A, MOB3B, CRKL, GPR85, SYNGR1, PCNX1, BCAN, MAP3K19, AGO1, SH3RF3, MTF1, TMEM132B, KCNAB1, NDRG4, FXYD6, CHST7, LINGO3, ITM2B, OGA, TMEM47, GABBR1, GID4, ZNF236, OCEL1,
EGFL7, SESN1, TMEM50A, GNA13, KIAA0930, BRI3BP, SULF1, PDGFRA, CSPG4, SPP1, TMEM86A, ATRNL1, TMEM178B, SLC25A17, BCL2L11, IRX5, PLXND1, IFT140, ABCD4, CCDC127, IL1RAP, GNPDA2, ZNF2, KCTD1, ZER1,
RAB3A, TNFRSF19, UNC5C, ITM2A, PTK7, CPT1A, PDE8B, MMP15, EPOP, CAPN5, RGMA, ARMCX4, CCNI, AGPAT4, ZNF8, THRB, TRIM32, APLP2, PDGFC, LZTS2, NIM1K, MOCOS, TMEM115, RFTN2, TECPR1,
EPHX1, ST7L, PLD2, CRLF1, CLSTN1, IQCE, SNX21, EN2, SLC38A3, MTURN, RNF150, SHC1, ZBTB43, MTA3, SUSD4, EIF4B, ZFP14, TMEM175, ABR, SLC6A6, MYCBP2, TSPOAP1, KCNT1, TBX2, IFNGR1,
LMBR1L, SKI, PAXIP1, CPXM1, DIRAS2, EPN2, PLXNA3, TBC1D9B, CACNA1C, SIDT2, SGSM2, SH3PXD2B, DNAJC18, NDNF, JAG2, ATP1B2, CADPS2, SLC35E3, IRGQ, SERINC3, PCDHGC3, SOX9, LRRN2, GPR137B, JDP2,
PIGS, TMEM158, NSD1, ANKRD40, CYP4V2, NIPAL3, PPIP5K1, DGKA, LAPTM4B, PRRG3, PLOD2, TMEM179, SRCIN1, WNT6, KLHL36, TTC22, CACNA1H, ATP13A2, SEL1L, SLC25A36, ANGEL1, SNX14, SPAST, NCSTN, TAFAZZIN,
GNS, MGME1, YPEL4, SLC27A4, SLC12A5, TRIM37, LGALS3BP, BCR, MIER1, MATK, PHLDB3, NCK2, SPARC, DNMBP, SERINC1, EDEM2, KRABD3, SYNGAP1, PIGV, GAA, PI4KB, UHRF2, TAS1R3, NAA80, CHKA,
CRYBB3, ARSA, STX1B, KITLG, SCARA3, FCGRT, TTYH1, RITA1, MGAT4B, SH3BGRL2, SEC62, SLC44A2, NPR2, GPNMB, LMO2, PABPC1, ARHGAP35, SLC27A1, ITPRIPL1, KIFC2, MAN2A2, TPCN1, LTBP3, SCARB1, RFX5,
SMPDL3A, PLPPR4, LEPROT, SLC46A3, ZNF365, GPR75, SLC22A17, ANK2, FAM171A2, MEPCE, ALDH18A1, PCMTD2, LOC728392, TACC2, TBC1D8, HAPLN4, PCED1B, ARRB2, DROSHA, RBM10, KLK14, IFNAR1, PKD2, SSPN, SLC39A3,
GIT1, HMG20A, AP3B1, CCDC80, MAP4K4, IDUA, ITPR2, SUSD6, SBK3, DNAJC28, YPEL1, PTPRD, GPR153, CLN6, USP20, RAPGEF5, SLC16A6, OTOG, CACHD1, SYT11, CARMIL3, TEF, ZNF496, SORL1, KCNC3,
MSL2, CHD5, COL4A6, DTX2, JOSD1, TMEM255A, PLXNA4, GALR2, RNF146, ZNF592, RAB40C, EXT2, LIFR, CALHM5, SNRK, ANKRD17, SLC38A6, GRIK3, BRD1, HS3ST4, CHP1, PGR, EFR3A, XPA, EOGT,
UGGT1, CHD3, KDM3A, RUNDC3A, AGO4, ABCA7, HEPACAM, FBXO21, BBS4, ELMO3, DAG1, CLDN3, TYK2, BTBD9, MRGPRE, MINK1, TXNDC11, DYNC1H1, LHFPL4, MBD5, CNPPD1, DHCR7, VIT, MAP3K3, SLITRK5,
IQSEC1, MMS19, ADGRL3, DFFB, INPP5E, N4BP1, RHOU, GGTA1, ATG13, CYB561A3, TRIM41, PDCD4, ZNF516, CDK20, CERCAM, CYP19A1, EZH1, LRRN1, LTK, NCAN, MARCHF8, FZD6, FRMD8, SCARB2, PPM1L,
SMG6, GPR162, HSDL1, FNBP1L, LRP5, BSDC1, GGN, PCED1A, DRAM2, ATF5, DLG4, BBS1, ZBTB4, RTBDN, LYNX1, PRDM8, PEX6, TMEM44, ADCK2, ACSL5, ARHGAP32, EPHB4, LZIC, VPS41, CLCN4,
CPQ, RIN2, ANKRD13D, BOC, FAM53B, WDSUB1, GALNT7, TRPM4, ID2, MUL1, RDM1, CTSO, SLC3A2, UBE2E2, MANEAL, FAM76B, PLXNB2, IRF2BPL, OXSR1, KIZ, CNTNAP1, EXD2, USP3, SEMA4C, PLCE1,
HEBP1, FAM117B, ELOA, MFSD6, GDPGP1, LPIN2, ZC3H10, RAB6B, NYNRIN, BTG2, ARID1B, NR1D1, PRDM2, MYRF, PTPN3, POLR3GL, PRXL2A, QSER1, SCN4B, SYBU, KANK3, NRCAM, EPB41L1, SDK1, DESI1,
HDAC6, SHISA2, GPC1, CPZ, NXPE4, NOVA2, TLE6, IP6K3, COL4A5, DHRS7, WDR45, CLEC16A, XPR1, LRATD1, PRDM16, PIK3IP1, ZNF436, GCLM, MEGF8, PTGR3, CCPG1, LRRC1, ARHGAP44, CLCN3, MSL1,
FNBP1, TIFA, LAYN, CPE, POFUT4, CDKN2B, CUX1, SDC1, LRRC75B, TRAF1, TTC7B, ZNF385A, KCNS3, FBH1, TSPAN7, ADSS1, ASPHD2, SHISA9, XPO1, BTD, APBB2, SORCS1, EGFR, IGSF3, KIF3C,
PTGR1, TMED4, TBC1D16, SLC1A3, DYM, BIVM, RETREG3, ZNF235, CTSF, ABCC1, IL6ST, TICAM1, P2RY1, SLC22A5, HMGN2, STEAP3, TMX4, CTNNA2, WDCP, AMIGO1, SSBP2, MAOA, SMAD1, EHMT2, PLEKHG5,
CASKIN1, ITGB5, ALG2, DPYSL5, MFGE8, SLC38A12, IGF2BP2, CCDC120, GNA12, SLC2A12, PLD3, ACP2, THSD7A, SLC9A1, ARRDC3, EIF4EBP2, RPS27A, R3HDM2, PGAP6, PLOD1, CREBL2, MON1B, NKTR, MAOB, ZNF566,
KCND3, ZNF526, TYRO3, RGL1, TAP1, REEP1, SMAD9, POU3F3, RAB15, POFUT1, PDGFD, SLC6A8, RTN1, OGDHL, TAPBP, GABARAPL1, MOGS, WDTC1, SEMA4D, MIER2, AQP4, PCDH1, PER3, SYNGR3, TRIM13,
CAMSAP3, NEURL2, AGAP3, FOXP4, LIMD1, NFIX, GLDC, IFRD1, PLPP3, XYLT2, FBXO42, TMEM87A, CASTOR2, TTC28, FHIP1A, GRK5, KDM4B, CEP170B, TMEM164, ZNF251, MLLT6, FOXO3, PATZ1, ABCB10, MADD,
WIPI1, PYGB, AOC2, HGF, MIPOL1, NCOA6, SLC41A1, FBXO41, GAS7, PHLPP1, ZBTB46, TTC3, RNF19A, SPATA18, SLC18B1, POGLUT2, TAOK2, OPLAH, TMEM119, XPC, DAGLB, NDRG3, TMEM151A, HTRA1, PTPRA,
PPM1F, BCORL1, GABRE, RNF125, B4GAT1, AKAP10, PPM1B, AP3M2, ARRB1, ZFPM1, POMGNT2, ABCG4, NUMA1, TRNP1, LGR4, TLK1, HOOK2, TMEM132C, EEF1A2, WDR91, RNF149, TJP3, AMPH, ZNF319, SESN2,
PHF21A, EYA2, RPS6KA5, TMEM127, DNAI2, ATL1, DCLK2, VARS2, SELENOP, FBLN1, TCP11L2, INTS3, VAMP1, GPRC5B, ARSB, DTNB, CUL9, FMN2, ANGPT1, TMEM43, C5orf15, PSEN1, IL4R, WDR24, DENND5A,
SYT3, KCNQ3, PCDH9, INVS, ANAPC2, LPIN1, SGSH, FAM133B, CLSTN3, MAN2B1, FAM149A, PRPF40B, NFS1, SIL1, TMIE, OSGIN1, N4BP2L1, BRF1, KBTBD11, CLPTM1, HERPUD1, GPT2, STIM1, TMEM62, OS9,
EXTL3, SRXN1, SPART, PELI2, ALG10, MTUS1, PNMA8B, ZBTB40, VLDLR, ITFG1, ESPN, MMP28, TBC1D24, REPS1, GRID1, GPAM, MDGA1, GMNN, ALKBH5, GRIN3A, GAREM2, MARK2, OTUD7B, SLC37A2, PSME4,
ITGA2, CTDSP2, BBC3, SEC63, BBS9, SNRNP48, MFN1, ZCCHC18, GOLPH3L, FOXJ2, CCDC163

Decreased expression (1396):
AAMP, AARD, AARSD1, ABCF2, ABHD10, ACBD7, ACOD1, ACOT9, ACOX1, ACSBG1, ACTA1, ACTA2, ACTB, ACTG1, ACTG2, ACTL6A, ACTN1, ACTR10, ACTR1B, ACTR3, ACY3, ADAMTS1, ADAMTS5, ADAMTS8, ADH5,
ADM, ADSL, ADSS2, AEN, AGA, AGFG2, AGTPBP1, AHCYL1, AIFM1, AIMP2, AK2, AK3, AK6, AKAP5, AKR1B1, AKTIP, ALDH3B1, ALKBH1, ALKBH7, ALYREF, AMOTL2, ANAPC13, ANAPC15, ANGPT4, ANGPTL7,
ANLN, ANP32A, ANP32B, ANP32E, ANXA1, ANXA2, ANXA3, ANXA5, ANXA6, AOPEP, APLN, APOO, ARF4, ARFGAP2, ARFIP1, ARGLU1, ARHGAP18, ARHGAP22, ARHGAP23, ARHGDIG, ARL2, ARLN, ARMC3, ARMC9, ARPC2,
ARPC4, ARSI, ARVCF, AS3MT, ASF1B, ATE1, ATIC, ATP5F1A, ATP5F1B, ATP5F1C, ATP5F1D, ATP5F1E, ATP5IF1, ATP5MC1, ATP5MC3, ATP5ME, ATP5MG, ATP5MJ, ATP5MK, ATP5PB, ATP5PD, ATP5PF, ATP5PO, ATP6V0A2, ATP6V1C1,
ATP6V1D, ATP6V1E1, ATP6V1F, ATP6V1G1, ATXN10, AURKAIP1, AURKB, AXIN2, AZIN1, AZIN2, B4GALT5, B9D1, BABAM2, BAMBI, BANF1, BASP1, BAZ1A, BCAR1, BCAS2, BEX2, BEX3, BID, BLACAT1, BLVRA, BNIP2,
BOLA3, BORCS7, BPHL, BPNT1, BRCA1, BRIX1, BRMS1L, BTBD10, BTF3, BTF3L4, BUB1B, BUB3, BYSL, C10orf88, C12orf75, C16orf90, C18orf32, C18orf54, C1QBP, C6orf118, CABYR, CACYBP, CADM4, CALD1, CAMK1,
CAMK2G, CAMKK2, CAPN2, CAPRIN1, CAPZA1, CAPZA2, CARNS1, CASP8, CASQ1, CATIP, CAV1, CAVIN1, CAVIN2, CAVIN3, CBX1, CBX5, CCDC102A, CCDC12, CCDC59, CCDC86, CCHCR1, CCL2, CCL20, CCN3, CCN4,
CCN5, CCNA2, CCNB1, CCNB2, CCND1, CCND3, CCNE1, CCNH, CCS, CCT3, CCT5, CCT6A, CCT7, CCT8, CD248, CD34, CDC20, CDC23, CDC34, CDC42, CDC42EP1, CDC42EP3, CDC42SE1, CDC45, CDC6,
CDCA3, CDCA5, CDCA7, CDCA8, CDH26, CDH3, CDK1, CDK15, CDK18, CDK2, CDK4, CDK6, CDKN2C, CDT1, CEND1, CENPA, CENPF, CENPM, CENPT, CEP15, CEP41, CEP55, CETN3, CFAP298, CFAP36,
CFAP45, CFAP52, CFL1, CFL2, CHAF1A, CHAF1B, CHCHD1, CHCHD2, CHCHD3, CHCHD6, CHKB, CHMP2A, CHMP3, CHMP5, CHST8, CHTOP, CHURC1, CIAO2B, CIAPIN1, CKAP2L, CKS1B, CLBA1, CLCF1, CLIC1, CLIC4,
CLSPN, CLTB, CMTM3, CNBP, CNDP2, CNIH4, CNN1, CNN2, CNN3, CNTF, CNTROB, COA6, COBL, COG4, COPS3, COPS5, COPS7A, COPS8, COQ10B, COQ6, COQ7, CORO1C, COX18, COX4I1, COX5A,
COX5B, COX6A1, COX6B1, COX6C, COX7A1, COX7A2, COX7B, COX7C, COXFA4, CPLX2, CPSF2, CRCT1, CREB3, CREBZF, CRNKL1, CRYAB, CRYZL1, CSPP1, CSRP1, CST6, CSTB, CSTF2, CTF1, CTNNA1, CTNNB1,
CTPS1, CTTN, CTU2, CUEDC1, CUTA, CUX2, CWC15, CWC27, CYB5B, CYCS, CZIB, DARS1, DAW1, DAXX, DBF4, DBI, DBN1, DBNL, DCPS, DCTD, DDAH1, DDT, DDX1, DDX18, DDX21,
DDX24, DDX39A, DDX39B, DDX42, DDX46, DDX54, DDX56, DENND2B, DHFR, DHPS, DHRS1, DHX37, DHX9, DIS3, DKC1, DLG3, DLGAP5, DLK2, DLST, DLX1, DNAI4, DNAJB5, DNAJC11, DNAJC15, DNAJC21,
DNAJC5, DNAJC8, DNAJC9, DNMT1, DNPH1, DOK1, DOLPP1, DPH6, DRAP1, DSG2, DSTN, DTL, DTYMK, DUS3L, DUSP14, DUSP18, DUSP3, DUT, DYNC2LI1, DYNLL1, E2F8, EAPP, EARS2, EBNA1BP2, ECI1,
ECSCR, ECSIT, ECT2, EED, EEF1B2, EEF1E1, EEF1G, EFEMP2, EHD1, EHD2, EHD4, EIF1AX, EIF2S1, EIF2S3, EIF3G, EIF4A1, EIF4A3, EIF4E, EIF4G1, EIF5A, EIF6, ELAVL1, ELOB, ELOC, ELP6,
EMC2, EMC8, EMD, ENDOU, ENO4, ENY2, EPB41L2, EPHA2, EPHX2, EPM2AIP1, ERG28, ERGIC1, ERH, ERRFI1, ESYT1, ETF1, ETFA, ETV3L, EWSR1, EXO1, EXOC1, EXOC3, EXOSC10, EXOSC2, EXOSC3,
EXOSC8, EXOSC9, F13A1, F2R, F2RL1, FABP5, FABP7, FAHD1, FAM107A, FAM111A, FAM162A, FAM204A, FAM43A, FAM50A, FANCI, FARSA, FBL, FBXO36, FBXO9, FDFT1, FDPS, FERMT2, FERRY3, FEZ2, FGD3,
FGF1, FGFBP3, FH, FHL2, FHOD1, FILIP1L, FIP1L1, FIS1, FKBP1A, FKBP3, FMO2, FOXM1, FOXS1, FPGS, FSCN1, FTSJ3, FUS, FXYD1, G3BP1, GALE, GALNT11, GAP43, GAPDH, GARNL3, GART,
GASK1B, GBA1, GCAT, GCSH, GDF6, GET3, GFM1, GID8, GINS1, GLRX2, GLUL, GNG12, GNL2, GNL3, GNL3L, GNPDA1, GPATCH4, GPCPD1, GPN1, GPX1, GRPEL1, GSPT1, GTF2F1, GTF3C6, H1-4,
H3-3A, H3-3B, H3C13, HACD1, HARS1, HAT1, HAUS7, HAUS8, HBEGF, HCCS, HDAC1, HDAC2, HDGFL2, HDHD2, HEATR1, HEATR3, HELLS, HEMK2, HENMT1, HIGD1A, HINT2, HIRIP3, HK2, HMBS, HMGA2,
HMGB1, HMMR, HNRNPA1, HNRNPA2B1, HNRNPA3, HNRNPAB, HNRNPC, HNRNPD, HNRNPDL, HNRNPF, HNRNPH1, HNRNPH2, HNRNPK, HNRNPM, HNRNPU, HOATZ, HOPX, HOXA11, HS3ST2, HSBP1, HSD17B7, HSP90AA1, HSPA4, HSPA8, HSPA9,
HSPB1, HSPBP1, HSPD1, HSPE1, HSPH1, HTRA2, IAH1, IDH3A, IDH3B, IDH3G, IDI1, IFFO2, IFT27, IFT43, IGFBP2, IGFBP3, IGFBP5, IK, IL1B, IL22RA2, IL9R, ILF2, ILK, IMP4, INAFM2,
INCENP, INO80C, INSC, INTU, IPO9, IQGAP3, IRAG1, ISCA2, ISG15, ITPA, JAGN1, JMJD4, JMJD6, KANK4, KARS1, KCNE5, KCNIP3, KCNK10, KCNK13, KCTD10, KCTD16, KDR, KHDRBS1, KIF20A, KIF20B,
KIF22, KIF23, KIF2C, KIF4A, KIFC3, KLHDC7A, KLHL23, KNL1, KNSTRN, KNTC1, KPNA2, KPNB1, KRT19, LAGE3, LAMC2, LAMTOR1, LAMTOR3, LAP3, LARP7, LAS1L, LASP1, LDHB, LDLR, LENG1, LEO1,
LGALS1, LHFPL1, LIG1, LIMA1, LIMS2, LLGL2, LMNA, LMO4, LMO7, LMOD1, LONP2, LPCAT2, LRP2, LRRC23, LRRC32, LRRC42, LRRC59, LRRFIP1, LRRN4CL, LRTM2, LSG1, LSM3, LSM4, LSM5, LSM6,
LSM8, LTV1, LUC7L, LYAR, LYPD1, LYRM2, M6PR, MACROH2A2, MAD2L2, MAEA, MAFF, MAFK, MAGED1, MAGED2, MAGEH1, MAGOHB, MAL2, MAPK11, MAPRE1, MBD3, MCCC1, MCEE, MCM10, MCM2, MCM3,
MCM4, MCM5, MCM6, MCM7, MCRS1, MCTS1, MCTS2, ME2, MECR, MED11, MED27, MED29, MEIOB, MELK, MEMO1, METAP2, METTL1, METTL16, MFSD2A, MICAL2, MICALL2, MICOS10, MINDY3, MISP3, MKI67,
MMAB, MMUT, MNS1, MORF4L2, MPC1, MPDU1, MPHOSPH10, MPV17L2, MRM3, MRPL11, MRPL12, MRPL17, MRPL20, MRPL21, MRPL24, MRPL36, MRPL38, MRPL39, MRPL46, MRPL48, MRPL53, MRPL54, MRPL55, MRPL57, MRPL58,
MRPS10, MRPS14, MRPS16, MRPS17, MRPS18B, MRPS18C, MRPS22, MRPS28, MRPS34, MRPS6, MRTO4, MSMO1, MSMP, MSN, MSRA, MSRB1, MSTO1, MTA2, MTAP, MTCH2, MTHFD1, MTLN, MTR, MVP, MXD3,
MYADM, MYC, MYEF2, MYH10, MYH15, MYH8, MYL6, MYL9, MYO1C, MYOF, NABP2, NACA, NAF1, NAGK, NAP1L4, NASP, NBN, NCAPH, NCBP2, NDC80, NDUFA1, NDUFA11, NDUFA3, NDUFA5, NDUFA9,
NDUFAB1, NDUFB1, NDUFB10, NDUFB2, NDUFB3, NDUFB4, NDUFB5, NDUFB6, NDUFB7, NDUFB8, NDUFS1, NDUFS3, NDUFS4, NDUFS5, NDUFS8, NECTIN2, NEK2, NEK6, NES, NEXN, NFKBIB, NFKBIE, NFU1, NFYC, NGRN,
NHERF1, NHP2, NIFK, NMD3, NMI, NMT2, NOL7, NOLC1, NOP10, NOP2, NOP56, NOP58, NOP9, NPM1, NPM3, NPNT, NPR3, NPVF, NR1H4, NSDHL, NSL1, NSMCE1, NSMCE2, NSUN2, NUAK1,
NUCKS1, NUCLEOLIN, NUDC, NUDCD1, NUF2, NUP107, NUP35, NUP85, NUP88, NUP93, NUSAP1, OAZ1, OGDH, OLIG1, ORC1, ORC4, ORC6, OSCP1, OTUB1, OXCT1, P2RY2, PA2G4, PAFAH2, PAK1IP1, PAK4,
PALLD, PARK7, PARL, PARP3, PARVA, PASK, PATJ, PBK, PCBP1, PCBP4, PCLAF, PCNA, PCOLCE, PCP4L1, PDAP1, PDCD2, PDCL3, PDE1A, PDGFB, PDLIM1, PDLIM2, PDLIM5, PDLIM7, PDRG1, PDZD11,
PEBP1, PEPD, PET100, PEX19, PEX39, PFDN1, PFDN2, PFN1, PFN2, PGAM1, PGK1, PGM1, PGM3, PHGDH, PHLDB1, PHPT1, PHYKPL, PICALM, PIERCE1, PIMREG, PIN1, PINX1, PIP4K2A, PIP4P2, PITPNA,
PKN3, PLAUR, PLCD4, PLCXD1, PLEKHA7, PLEKHG2, PLEKHG3, PLIN4, PLK1, PLPBP, PLPP1, PLSCR2, PMF1, PMPCA, PNO1, PNPT1, POFUT2, POLA1, POLE, POLE3, POLE4, POLR1E, POLR2K, POLR2L, POLR3B,
POMGNT1, POMP, POP4, POP7, PPA1, PPAN, PPIA, PPIE, PPIL1, PPM1G, PPP1CA, PPP1R11, PPP1R17, PPP1R21, PPP1R3F, PPP5C, PPRC1, PRC1, PRDX3, PRDX5, PRELID3B, PREPL, PRIM2, PRKD1, PRMT1,
PRMT3, PRMT7, PRODH, PRPF3, PRPF38B, PRPF8, PRPS1, PRR11, PRR5, PRSS23, PSAT1, PSMA2, PSMA6, PSMA7, PSMB10, PSMB2, PSMB5, PSMB6, PSMB7, PSMC3IP, PSMC4, PSMD14, PSMD6, PSMD8, PSPC1,
PSTPIP1, PTCD3, PTER, PTGES3L, PTGR2, PTPMT1, PTRH1, PUF60, PUM3, PYCR2, PYCR3, PYURF, QDPR, RAB11A, RAB1A, RAB20, RAB2A, RAB5C, RAB7A, RAC1, RAD51, RAD51AP1, RAD51C, RANBP1, RANGAP1,
RAP1A, RARS1, RASEF, RASGRP3, RBBP4, RBBP7, RBBP8, RBFOX2, RBM25, RBM3, RBM8A, RBX1, RCAN2, RCBTB2, REEP5, REP15, REXO2, RGS16, RGS8, RHEB, RHOC, RHOJ, RIN1, RIOK1, RLBP1,
RNASEH1, RND1, RND3, RNF4, RNF5, RNFT2, RNPEP, ROMO1, RPA1, RPA2, RPAP3, RPF2, RPL13, RPL13A, RPL18, RPL19, RPL22, RPL26, RPL27, RPL27A, RPL30, RPL35, RPL35A, RPL36AL, RPL39,
RPL4, RPL5, RPL9, RPLP1, RPLP2, RPS11, RPS15A, RPS17, RPS21, RPS25, RPS27L, RPS28, RRAS2, RRM1, RRM2, RRP15, RRP8, RRS1, RSL1D1, RSPH1, RSRC2, RSU1, RTCA, RTN4IP1, RUVBL1,
RUVBL2, S100A10, S100A11, S100A13, S100A16, S100A4, S100A6, S1PR2, SAE1, SAMHD1, SAP18, SARS2, SBSPON, SCFD1, SCRN1, SCRN2, SDHA, SDHB, SDHC, SEC13, SEC61B, SEC61G, SELP, SEM1, SEMA3B,
SEMA7A, SEPTIN11, SEPTIN4, SEPTIN7, SEPTIN9, SERBP1, SERF2, SERP2, SERPINB5, SERPINE1, SET, SF1, SF3B4, SF3B6, SFPQ, SFR1, SGO1, SH3BGR, SH3BGRL3, SHCBP1, SHH, SHMT1, SIPA1, SKIC8, SLC10A3,
SLC12A8, SLC1A6, SLC20A1, SLC22A14, SLC24A3, SLC25A22, SLC25A3, SLC25A33, SLC25A37, SLC25A38, SLC25A4, SLC25A5, SLC2A9, SLC35B1, SLC43A3, SLC5A8, SLC66A2, SLC6A7, SMARCA4, SMARCB1, SMARCE1, SMC1A, SMC2, SMC4, SMDT1,
SMNDC1, SMPD3, SMTN, SMU1, SNAP47, SNRNP27, SNRNP35, SNRNP70, SNRPA, SNRPA1, SNRPD1, SNRPD2, SNRPD3, SNRPE, SNRPF, SNU13, SNX17, SNX3, SORBS3, SOX7, SPA17, SPACA9, SPAG7, SPATA20, SPC24,
SPCS1, SPEG, SPG21, SPG7, SPMIP11, SPRED3, SPRY1, SPRYD7, SPTA1, SPTLC2, SRF, SRI, SRM, SRP14, SRPK1, SRRT, SRSF1, SRSF11, SRSF2, SRSF3, SRSF6, SRSF7, SSB, SSR2, SSU72,
ST14, STARD4, STIP1, STK40, STMN1, STMN2, STUM, STX8, STYK1, STYXL2, SUB1, SUCLA2, SUCLG1, SUCLG2, SULT1A1, SUMO1, SUOX, SVOP, SWI5, SYDE1, SYNC, SYNPO2L, TACC3, TAF15, TAF9B,
TAGLN, TAGLN2, TARDBP, TARS1, TARS2, TASP1, TATDN2, TBCB, TBCE, TCEAL3, TCEAL5, TCEAL8, TCEAL9, TCF19, TCF7, TCHH, TCP1, TDG, TDRP, TENT5B, TGFB1I1, THBS1, THG1L, THOC2, THOC3,
THUMPD3, THYN1, TIGAR, TIMELESS, TIMM10B, TIMM17A, TINAGL1, TK1, TLN1, TMED1, TMEM147, TMEM150A, TMEM171, TMEM37, TMEM80, TMPO, TMSB4X, TNFAIP1, TNFRSF11B, TNFRSF12A, TNFSF18, TOMM20, TOMM40, TOMM7, TOP2A,
TP53, TP53INP2, TPM1, TPM2, TPM3, TPM4, TPX2, TRA2A, TRA2B, TRAF3IP2, TRAM2, TRAPPC2, TRAPPC2L, TRAPPC4, TREX1, TRIOBP, TRIP13, TRMT10A, TRMT2A, TRMT6, TRMT61A, TRPM1, TRPM5, TRUB2, TSACC,
TSEN15, TSLIG1, TSN, TSNAX, TSPAN9, TSPYL2, TSR1, TSR2, TSSC4, TSSK4, TTC32, TUBA1A, TUBA1B, TUBA1C, TUBB, TUBB2A, TUBB4B, TUBB6, TUFT1, TUT1, TWF1, TXNDC9, TXNL1, TXNRD3, TYMS,
U2AF1, U2AF2, UBE2C, UBE2D3, UBE2N, UBXN4, UBXN8, UFD1, UFM1, UHRF1, ULBP1, UMPS, UPP1, UQCC2, UQCR11, UQCRB, UQCRC2, UQCRH, UQCRQ, UROS, USP46, USP5, UTP11, UTP23, UXS1,
UXT, VAMP2, VAPA, VAPB, VASP, VAT1L, VCL, VCP, VDAC2, VDR, VGLL3, VPS26A, VPS26C, VPS28, VPS29, VPS45, VWA1, VWF, VXN, WDR1, WDR12, WDR35, WDR36, WDR46, WDR5B,
WDR62, WDR74, WDR75, WDR83OS, WSB2, XPO5, YBX1, YBX3, YIF1B, YWHAB, YWHAE, YWHAG, YWHAQ, YWHAZ, ZNF207, ZNF22, ZNF326, ZNHIT6, ZSCAN30, ZWILCH, ZYX
